Set: Betamethasone dipropionate_COLO 205
Species: Homo sapiens
Database: Harmonizome dataset Tahoe Therapeutics Tahoe 100M Perturbation Atlas
Description: Betamethasone dipropionate perturbation in COLO 205 cell line (Tahoe Therapeutics)
Set type: drug perturbation
Association: gene-drug perturbation associations by differential expression of gene following drug perturbation
Measurement: gene expression by RNA-seq

Increased expression (100):
- ARHGAP26 (Rho GTPase activating protein 26)
- EPSTI1 (epithelial stromal interaction 1)
- CHST11 (carbohydrate sulfotransferase 11)
- STS (steroid sulfatase)
- BTBD9 (BTB domain containing 9)
- RABGAP1L (RAB GTPase activating protein 1 like)
- TSHZ2 (teashirt zinc finger homeobox 2)
- RAD51B (RAD51 paralog B)
- STAT1 (signal transducer and activator of transcription 1)
- EPHB2 (EPH receptor B2)
- SYNE2 (spectrin repeat containing nuclear envelope protein 2)
- SNTB1 (syntrophin beta 1)
- ZMYND8 (zinc finger MYND-type containing 8)
- HCN1 (hyperpolarization activated cyclic nucleotide gated potassium channel 1)
- LRBA (LPS responsive beige-like anchor protein)
- SORBS1 (sorbin and SH3 domain containing 1)
- FMN1 (formin 1)
- TRIO (trio Rho guanine nucleotide exchange factor)
- FAT1 (FAT atypical cadherin 1)
- ATP10B (ATPase phospholipid transporting 10B (putative))
- MSI2 (musashi RNA binding protein 2)
- SSH2 (slingshot protein phosphatase 2)
- GMDS (GDP-mannose 4,6-dehydratase)
- DDX60L (DExD/H-box 60 like)
- B4GALT5 (beta-1,4-galactosyltransferase 5)
- MX1 (MX dynamin like GTPase 1)
- INPP4B (inositol polyphosphate-4-phosphatase type II B)
- NCKAP5 (NCK associated protein 5)
- PCED1B (PC-esterase domain containing 1B)
- NAALADL2 (N-acetylated alpha-linked acidic dipeptidase like 2)
- ABCA1 (ATP binding cassette subfamily A member 1)
- ATP11A (ATPase phospholipid transporting 11A)
- NRIP1 (nuclear receptor interacting protein 1)
- PARP4 (poly(ADP-ribose) polymerase family member 4)
- UTY (ubiquitously transcribed tetratricopeptide repeat containing, Y-linked)
- TRERF1 (transcriptional regulating factor 1)
- ETV6 (ETS variant transcription factor 6)
- ASPH (aspartate beta-hydroxylase)
- NPSR1 (neuropeptide S receptor 1)
- PLCB1 (phospholipase C beta 1)
- RBM26 (RNA binding motif protein 26)
- ZBTB20 (zinc finger and BTB domain containing 20)
- HDAC4 (histone deacetylase 4)
- MAML2 (mastermind like transcriptional coactivator 2)
- CTNND1 (catenin delta 1)
- SPATS2L (spermatogenesis associated serine rich 2 like)
- DGKH (diacylglycerol kinase eta)
- MEIS2 (Meis homeobox 2)
- UTRN (utrophin)
- MYH9 (myosin heavy chain 9)
- SH3PXD2A (SH3 and PX domains 2A)
- RNF43 (ring finger protein 43)
- PAN3 (poly(A) specific ribonuclease subunit PAN3)
- DDX17 (DEAD-box helicase 17)
- SAMD9 (sterile alpha motif domain containing 9)
- RNF213 (ring finger protein 213)
- IMMP2L (inner mitochondrial membrane peptidase subunit 2)
- MX2 (MX dynamin like GTPase 2)
- FOXP1 (forkhead box P1)
- EHBP1 (EH domain binding protein 1)
- CD46 (CD46 molecule)
- IFNGR1 (interferon gamma receptor 1)
- RIGI (RNA sensor RIG-I)
- YAP1 (Yes1 associated transcriptional regulator)
- HUWE1 (HECT, UBA and WWE domain containing E3 ubiquitin protein ligase 1)
- PRKCA (protein kinase C alpha)
- BICRAL (BICRA like chromatin remodeling complex associated protein)
- CARD16 (caspase recruitment domain family member 16)
- ALCAM (activated leukocyte cell adhesion molecule)
- DSCAML1 (DS cell adhesion molecule like 1)
- MAP2K6 (mitogen-activated protein kinase kinase 6)
- CYRIB (CYFIP related Rac1 interactor B)
- C6orf132 (chromosome 6 open reading frame 132)
- SPATA6L (spermatogenesis associated 6 like)
- ADAM10 (ADAM metallopeptidase domain 10)
- CDC42BPA (CDC42 binding protein kinase alpha)
- TBC1D22A (TBC1 domain family member 22A)
- CARMIL1 (capping protein regulator and myosin 1 linker 1)
- NKD1 (NKD inhibitor of Wnt signaling pathway 1)
- PARP14 (poly(ADP-ribose) polymerase family member 14)
- SPIDR (scaffold protein involved in DNA repair)
- METTL15 (methyltransferase 15, mitochondrial 12S rRNA N4-cytidine)
- TBL1XR1 (TBL1X/Y related 1)
- ERBIN (erbb2 interacting protein)
- PTGR1 (prostaglandin reductase 1)
- PRSS3 (serine protease 3)
- APP (amyloid beta precursor protein)
- BCL2L1 (BCL2 like 1)
- XPO1 (exportin 1)
- TRIM22 (tripartite motif containing 22)
- LYZ (lysozyme)
- ANXA4 (annexin A4)
- LDLRAD4 (low density lipoprotein receptor class A domain containing 4)
- IGF1R (insulin like growth factor 1 receptor)
- CD2AP (CD2 associated protein)
- PLOD2 (procollagen-lysine,2-oxoglutarate 5-dioxygenase 2)
- MICU2 (mitochondrial calcium uptake 2)
- CAB39 (calcium binding protein 39)
- EPB41L1 (erythrocyte membrane protein band 4.1 like 1)
- ATXN1 (ataxin 1)

Decreased expression (100):
B2M, TPT1, GAPDH, LMO7, HSPA5, HSP90B1, EGR1, ANXA2, EZR, LCN2, NDRG1, FOS, EIF1, PTMA, FTL, PABPC1, MBNL2, IRF1, SPTBN1, SQSTM1, PDIA3, MYO1E, HLA-B, UBC, AHI1,
RPS6, P4HB, RPL19, RPL23, RPL34, RPL35A, JUN, GOLGB1, LOC102724023, TMSB10, RPLP1, HM13, GFPT1, SEC31A, ERN1, CCNL1, ATP1B1, NAMPT, UBE2B, CALR, UGDH, CXCL8, IFI6, RPL11, ARID4B,
S100A10, CANX, ANXA1, EPS8, MORF4L2, RAB7A, TNFRSF10B, RPS8, DSTN, HLA-C, INTS6, ITPKC, RPL37, AREG, HLA-A, ERO1A, PERP, POLR2A, DNAJC3, MCL1, DDIT3, RPS19, AGR2, WDR45B, TMC5,
YWHAZ, SEC24D, PPP1R15A, IRF2BP2, FTH1, ARIH1, RPS27, ACBD3, IFI27, ERRFI1, PDIA4, DSCAM, TPI1, N4BP2L2, RABGEF1, GCC2, ARF4, RAB1A, RPL31, CTNNB1, EIF2AK3, SDC4, RPL12, BLZF1, NEDD9
